Organism: Homo sapiens
Source: Enrichr library MCF7 Perturbations from GEO
Set type: genes differentially expressed in MCF7 cells after a perturbation
Resource: http://www.ncbi.nlm.nih.gov/geo/

Up-regulated or higher (329):
BRF2 TRIAP1 RNF25 STX1A IRF9 AEN DIS3 ENC1 RPP38 SNHG17 ZNF394 STAT1 RND3 ZNF557 ZXDC ALKBH1 CDKN2AIP TRIM16 BIRC3 GNA13 PTRH2 CLK1 HEXIM1 TIGAR ITPKC
WNT4 ZNF140 SPSB1 IMP3 CLP1 AAR2 H2BC4 INHBE PCIF1 FASTKD5 ASNS USP27X PLGLA SERTAD3 STBD1 RIOK2 XAF1 EOLA2 H3C10 SLC7A11 GADD45A IFIT2 CEBPG MYNN TNIP1
HOXC13 PHLDA3 RBM15 MIEF1 IFIT3 TSKU UBTF ZNHIT2 ZBTB6 IFIH1 NXT1 H2BC9 RIGI STEAP1 SARS1 FGD6 MIR22HG CXCL8 IER5 DDIT3 THUMPD2 JUNB SERTAD2 GADD45B DCLRE1C
NFIL3 TNFAIP3 RSRC2 H2BC8 H2AC19 RSL1D1 H2BC5 ZSCAN16 IRF1 NAT9 OPA3 NFKBIE TUT7 EFNA1 RELB TRAPPC2 YARS1 KMO H2AJ EOLA1 DDA1 TRIB1 H2AC8 KLHL24 CGRRF1
H4C15 BTG1 TYW1 FBXL15 CHAC1 H2AC7 TRMT61A KDM7A SIRT1 IER2 TCHH CBX4 NUAK2 UTP3 H1-2 NFAT5 H4C8 ICAM1 IFNGR1 TOGARAM1 AKAP17A CA5BP1 IFITM1 OAS3 ADM
KLF5 PRP4K C21orf91 LARP6 IFI44L H2BC7 MED18 OASL TRAF4 ASB8 SLC7A5 NFKBIL1 ZNF750 IRF7 HMOX1 ZNF574 H1-0 RIOK3 POP7 DNTTIP2 TXNIP ZNF14 DAPK3 H2AC25 RLF
IRF2BP1 H4C12 ADO DDX60 CCNT1 ZNF613 ZMYM5 DLX2 MID1IP1 CXCL10 DUSP10 C8orf33 OGFR TERF2 NFE2L1 ZNF571 RBM4B NFKBIA PNRC1 TNF UBAP1 SAMD9 GDF15 ZNF329 FBXL5
TANC2 ZNF16 SPATA2 H3C2 H2BC17 UVRAG PEX13 FEM1C RDH16 ZCCHC8 H2BC6 FKBPL RRAGC SCO2 CEBPB H3C7 CATSPERB TAP1 ZC3H3 ZNF134 ASB6 CIDEC OSER1 AKR1B10 H2AC16
KLF10 H2AC6 MEX3C NCK1 GPATCH1 UBD PPP1R15A HERC6 TNFRSF10B H2BC12L TRIM21 LOC100506935 PSMB9 ZNF408 MX1 PLGLB1 PIGA TSSC4 ZKSCAN5 RNF19B H2BC10 ZRSR2 GEM H2AC13 SP100
CCL20 IL6ST LINS1 ADPRM TRIB3 RNF113A AUNIP ZMYND8 ZC3HAV1 MARS1 DUSP12 FANCF GCC1 UBE2L6 GNGT1 H4C11 IKZF5 RASSF1 SLC61A1 DDX42 YJU2B BAG5 ZNF222 CLDN9 INPP5K
IFI44 SLC3A2 LINC00115 TAF1A IFIT5 RRS1 H3C3 ZRSR2P1 EXD3 RAB9A DDIT4 GADD45G CITED2 ZNF606 MAD2L1BP OPTN H2AC11 COA7 C11orf71 TARS1 CLK4 ZNF281 BET1L RBM48 ZNF473
IFIT1 EGR1 H3C8 CCL5 ISG15 LAMP3 GPR157 ZNF34 DNAJB1 HIVEP2 PARP12 BTN2A1 EXOSC4 ZNF263 LIN37 RSBN1 PLSCR1 METTL18 BNIP1 ABCA1 NINJ1 ATF4 TBCC ZNF593 TRIM26
JUN USP18 YTHDF2 SCYL2 CEBPD H2BC11 SLC2A6 TWNK MAFF SLC7A5P2 H2BC21 DHRS2 KLF4 YY1AP1 LSG1 PRPF3 EGLN2 PLEKHF2 PER1 PRPF39 TEX14 RRN3 BBC3 VEGFA MYLIP
ATF3 ANKRD10 SP110 OAS1

Down-regulated or lower (271):
CTPS2, NDUFS1, PRR15L, SLC25A40, DARS2, DOC2A, FANCG, BDH1, GJA1, RRM2, NCAPD3, ARL2, ZIC1, TCEA2, CMAS, EIF2AK1, CHRNA5, HSD17B8, CSRP2, DNMT3B, MAGED2, NETO2, FADS1, RAD54L, SLC25A15,
DSN1, SIGLEC15, SNX10, BMP7, NME4, OXCT1, POLA1, PIR, ISYNA1, MCM2, MPDZ, FBP1, GALNT12, QARS, STAU2, ZNF33B, ST6GALNAC2, HTRA1, PAICS, HDAC4, PAPSS1, ACAT1, GALE, BRIP1, COL21A1,
ADI1, SALL2, CAMK1, DPYSL2, MCM6, RAD54B, PCF11, PRSS16, DERA, MMD, SLC27A3, CHMP3, E2F1, SLC20A1, LSM6, USP11, HACD1, MFAP2, HSD17B4, CIRBP, SPDL1, SKP2, RAD51AP1, GLO1, PPA2,
CDC45, NASP, IVNS1ABP, MAGED1, CBX5, TK1, PRIM1, TFDP1, TMSB15A, CTSH, USO1, BRINP2, HNRNPA3, INPP5A, ASRGL1, BACE2, GINS1, SORD, GSS, PFKM, GMNN, GINS4, SPC25, ZNF185, CORO1A,
WWC3, FA2H, ACOT13, COCH, UNG, RAB31, ZWILCH, ASF1B, INSIG1, GCA, KDELR3, ENO2, ACY1, TRAP1, GCHFR, GINS2, THYN1, RET, ARPC1B, GSTZ1, FAH, LXN, IMPA2, PDZK1, TMEM164,
LTA4H, CHEK1, SULT2B1, ALG8, TRIOBP, FABP5, GALNS, DBN1, SCD, CASP8AP2, ZMYM1, GALK1, ZNF85, LIN7A, HOOK2, VRK1, MXRA7, CKLF, SMS, NCAM2, RFC4, SPAG4, CENPQ, HADH, POLE2,
LPCAT1, GSTO1, POLA2, MCM7, SERF1A, STXBP1, ADD3, ANKRD13C-DT, DHTKD1, HAUS4, PDE9A, MYBL2, PCP4, ELOVL2, LOC81691, PCNA, MCM5, MSRB2, FAM114A1, SRR, TMEM187, FANCI, TYMS, MAP3K6, NIT2,
MAGED4B, TM7SF2, PP14571, RNASEH2A, GLA, TIMELESS, ELP4, ANP32E, RIDA, MSMB, DHFR, RBMX, SLF2, WDHD1, TP53TG1, ZWINT, ESYT1, FAHD2A, ALDH6A1, ETFB, CKB, P2RY2, RBL1, RRM1, MGP,
ZMYM3, FANCL, PUDP, PYGL, CDC7, GBA1LP, PLEKHB1, CENPI, LMNB1, TECR, RWDD2B, HELLS, PRPS2, CTPS1, MTHFD1, ACAT2, IDH2, AK4, NIPSNAP2, RMDN1, DNA2, NRGN, ALDOC, PLS1, OIP5,
ACADM, SLC46A3, CRTAP, ARMCX2, ANXA6, DECR1, MCM10, EAF2, RLN2, BLVRB, CAMTA1, TPD52L1, TUBB, RRAS, SKAP2, MCM3, IMPDH2, HNRNPA2B1, ACTL6A, NIPSNAP1, KPTN, RPA3, HMBS, DDAH1, POLD1,
RAMP3, FAM216A, DUT, QPRT, MCM3AP-AS1, GPR143, NMU, LOC730101, PMS1, PFKP, NT5DC2, CCNB2, ECI2, CCNE2, HPRT1, PCLAF, LHX2, LRRC20, SLC2A4RG, SMCO4, NES

Gene list: methionine GSE62673 mcf7:169
Study: GSE62673
